pyrazinamide mus musculus gpl6246 gse48027 chdir (part 3 of 4)
Mus musculus, Enrichr library Drug Perturbations from GEO 2014

Study: GSE48027
Set type: genes differentially expressed after treatment with a drug or compound
Resource: http://www.ncbi.nlm.nih.gov/geo/

Down-regulated or lower, continued:
Or51a7, Stard7, Alyref2, Inhbe, Gm4868, Txnrd1, Srpx, Dpyd, Oaf, Crybb3, Lrrc42, Pcdhb10, Defb40, Nr0b1, Nr3c2, Parp1, Npm2, Hlf, Epas1, Scfd2, Lage3, Klhl40, Krt222, Npas3, Ptrhd1, Tex13c1,
Or5t7, Sel1l, Efnb1, Cnrip1, Obox3, Or2a52, Ets1, Fpgs, Add2, Rhoc, Ik, Slc13a5, Map3k4, Srsf3, Ccdc3, Irx6, 1700024J04Rik, Mir136, Btbd6, Spint5, Prb1b, Entrep2, Copz1, Rnft2, 2310067E19Rik,
Patj, Mt1, Hace1, Apcdd1, Fcnb, Ccdc28b, Smyd4, Chrnb1, Slc60a1, Krt16, Sall1, Ifrd1, 6430571L13Rik, Defb25, Grm2, Eif1ax, Timm29, Psmd11, Atp13a5, Ifna12, Krt75, Or8s8, Mgat5, Rnps1, Gm15760,
Or52s1, Adamtsl2, Cntn6, Gspt2, Or6z3, Sema5b, Papolb, Ca2, Uba1y, Hdx, Comt, Nat9, Nxf7, Fkbp9, Casp3, Myom3, AU019990, Shprh, Bod1, Gtf2e1, Vmn2r111, Ttc39d, Sly, Sh3bp4, Ppp1r26,
Rad52, Mmrn1, Timm17a, Sez6l2, Zp1, Adamts3, Hs3st6, Eppin, Calcoco2, Sftpc, Ash2l, Cnot8, Nipal3, 4931400O07Rik, Elobl, Adgra2, Phf6, Acsm4, Gdpd4, Pomt2, St6galnac6, Slc35f2, Gm15772, D030018L15Rik, 1700019M22Rik,
Vma22, Or8c9, Npas1, Wap, Or5ae1, Pcsk6, Cldn34-ps, Gm5082, Ccdc60, Or6c66b, Abcg2, Il20rb, Dnm3os, Rab38, Rab3c, Mrps23, Fam98a, Eif1-ps3, Ttc27, Adamtsl3, Crocc, Pdlim5, 8430429K09Rik, Pi15, Gys2,
Hbs1l, Klk8, Or5ac15, Or11g25, Hephl1, Atad3a, Dock3, Pnpo, Glt6d1, Olfr908, Dytn, Map3k7, Hacl2, Dlx3, Defa34, Ndrg4, Mybpc2, Gart, Sprr2k, Ly6g6e, Or4e2, Spmip8, Ruvbl1, Or5m3b, Pak1ip1,
Defb1, Dynlt3, Mir483, Vps41, Ntn5, Gba2, Krtap5-5, Sox21, Adm2, Barx1, Megf9, Adgrl2, Tssk5, LOC100862314, Fancc, Tgif2lx2, Tmem178b, Mir19b-1, Scnn1g, Cirsr, Zfp46, Foxs1, Helb, Ssxb5, Mir328,
Klhl30, Prrt3, Hilpda, Zfp869, Mns1, Bcar3, Pde5a, Or6z1, Mir9-1, Gm5468, Gcnt3, Syce1, Dact2, Arl6ip4, Or5w1b, Oacyl, Or5d46, Sppl2c, Ppp1r12b, Cyp4a14, Or11h23, Rnf4, Cyp11a1, Tnip2, Kif14,
Hrh4, Slco1a8, Drd3, Cylc1, Ctrc, Or52b3, Ndfip1, Dgcr6, Or2y16, Ptchd1, Scarna17, Csnk1a1, 1810024B03Rik, Or52x1, Rrp1, Fgf11, Ly6f, Alg1, Stmn2, Kank2, Crlf3, Kctd8, Trav3-3, Krtap21-1, Scarb1,
Il6st, Slain2, Sox9, Vmn1r14, Trib2, Lamtor3, Rbbp6, Unc5d, Rd3, Nmrk2, Ryr3, Scaf1, Or5k1b, Pnoc, Tor1aip2, Pbld1, Rgs12, Commd10, Bnip5, Ccnjl, Btnl10, Kcns2, Vwc2l, Ano10, H2bc6,
Tor1b, Ddx24, Tmem102, Gnl1, Eif3m, Cpz, Gm6818, Fthl17e, Rtl6, A430010J10Rik, Or4q3, Gal, Adam33, Fam124b, B4galnt3, Tssk1, Mir599, Reck, Specc1, Mapk10, Or2t26, Fbxw16, Ddit4l, Brme1, Smc3,
Aurkc, Gm13981, Gabrg3, Ccdc13, Or9g4, Lep, Snapc1, Gcat, Mpnd, Or4c114, Fat3, Unc45a, Pabpc1l2b, Chst1, Dspp, 1700123O20Rik, Lyrm9, Or5w16, Mrpl51, Wrnip1, Trhde, Fahd1, Calb2, Mir21a, Ccdc136,
Tomm40, Btnl9, Bmp15, Jade1, Vwa5b2, Gapdhs, C2cd4b, Dkkl1, Ube2q2, Tdrd12, Ccdc124, P4htm, Ptprh, Igfbp1, Spr, Ofcc1, Rps6ka4, 1700073E17Rik, Anapc7, Ush2a, B3galt5, Zfp457, Bcorl1, Sdk1, Stom,
Zc3h10, Pknox1, Supt5, Gm9798, Or5p6, Or4f47, Sox18, Ankrd33b, Ube2m, Shisal2a, Cd200r3, GM19618, Tspan18, AU019823, Tbx5, Or11h4b, Kap, Shroom4, Tiaf2, Zbtb22, Gas2l1, Or1ad6, St8sia2, Pex14, Or52d3,
OLFR13, Slc25a26, Disp3, Fbxo43, Lamc3, Rsph1, Dmc1, Cthrc1, Rln1, Rad51d, Rangrf, Zfp574, Wbp1l, Nop58, AI467606, Anln, Tdg-ps2, Nrarp, Ndufv1, Or4a47, Ctag2, Asb16, Gabrg1, Marchf6, Cdh13,
Lrrn3, Adamts20, Cnnm2, Mirlet7f-2, Pomc, Crygs, Tpm3, Kif4-ps, Krtap3-3, Pcyt1a, Acrv1, Pja2, Cpox, Lonrf3, Dcaf1, Kctd5, Vnn3, Nelfe, Pou5f1, Asic4, Mmgt1, Ca10, Vip, Calcr, Slf1,
Or55b10, Ctnnal1, Dnah12, Tas2r121, Pgcka1, Nkx6-1, Tstd3, Fgfbp3, Hibadh, Ccdc78, Ccn2, Cyb561d1, Prpf6, Lcor, Zc2hc1c, Lce1d, Arf1, Slc16a11, Cd200l1, Lrrtm3, Fimp1, Galnt17, Dcaf6, Rapgef5, Gm10400,
Atp6v1a, Slc30a1, Gm13547, Dach2, Ppp2r3a, Or6c212, Dner, Ppp1r21, Tekt2, Gsc, Prim1, BC028528, Angptl2, Kcnq4, Trim80, 3110009E18Rik, 4933428M09Rik, Pgr15l, Lrrc2, Nefm, Zfp872, Zfp507, Rgl1, Ubl3, MGCLH,
CK137956, Foxq1, Usp17lc, Bpi, Or52ab4, Pex5, Scn2a, Borcs8, Gtf2b, Klhl9, Gtf3c4, Minpp1, Aqp5, Lgsn, Ints15, Wnk2, Tcte2, Or8b56, Ttc1, Cyp26c1, Rnf223, Stmn4, Smarcc2, Lhx2, A930004D18Rik,
Aars2, Dio3, Adam21, Zyg11a, Fpr1, Mtfp1, Egf, Zkscan4, Pnma1, Prl7b1, Mmp9, Slc4a10, Ascl3, Tpm1, Terb1, Lhpp, Ptprq, Sez6l, Erbb2, Sack1c, Psg16, Or4c120, Fzd5, Lyrm4, 4930578I06Rik,
Zfp128, Or10ad1b, Snx31, Mir667, Hoxa7, Krt25, Slc5a4b, Hyal4, Gpr137b, Sugp2, Mir1966, Ctxn2, Yme1l1, Gpc2, Fbxo28, Rtn4rl1, Nfatc2ip, Plin5, Khdrbs3, Ankrd29, Aldh5a1, Rras2, Ube2dnl2, Mylk2, Kcna5,
Ebf2, Sgo2b, Fga, Trpm5, Vmn2r29, Snord55, Ppdpf, Cplx3, Or5k3, Epb41l2, P2ry1, Mir425, Kcnc4, Calcb, Slc6a5, Slc9a4, Trim61, Pcdh20, Plxna4, Cdkl5, Mettl17, Hbb-bh2, Kctd18, Ereg, Rps6kl1,
Hs3st1, Abcc3, Kif19a, Lurap1, Filip1l, Gm7334, BC067068, L3hypdh, Klk1b22, Itlnb, Or7a37, Ddx27, Prdm4, Mapk8ip2, Or14j1, Trip10, Mcf2, Adcy10, Or10ak7, Tnni3k, Or13e8, Ptges3, Slc71a2, Ttf1, Acat3,
Snx6, Golm2, Adam30, Psg26, Tmem8b, Slc16a5, Adam9, Tmem121, Krt12, Tmprss12, Bhmt, Mcl1, Rtcb, Snhg17, Gfral, Lekr1, Med8, Stox2, Fbxl18, Phactr2, Bmp7, Daam2, Lcn11, Svopl, Rhbdl3,
Sh3bgrl2, Amn, A230056P14Rik, Mtmr1, Spata22, Cyp2c38, Cplx2, Smpx, Gpr101, Mrpl43, Cdc42se1, Enpep, Bcl7b, Sv2a, Rprml, Chst4, Plpp3, Mybph, Os9, Rab33a, 4921514A10Rik, Bcl2, Fitm2, Arid3c, Prl8a2,
Or7e166, Lsm5, Or6c208, Vrk2, Tcfl5, Vmn1r225, Rpusd3, Sptbn2, Vmn1r53, Vmn1r42, Col2a1, Dok5, Ephb1, 4933401B06Rik, Nxnl2, Tha1, Ppp1r13l, Col26a1, Or4p19, Fcrl6, Ear14, Zbtb4, Aldh3b2, Rpl3l, Hapstr1,
Zdhhc3, Kif13b, Slc6a17, Prnp, Gabrb2, Poc1a, Tbata, Tas2r135, Pnma3, Foxf1, Slc39a1, Saxo6, Adh6a, Fam174b, Vmn1r170, B3gnt9, Scn5a, Sstr2, Pirt, Heph, Mkrn1-ps1, Asrgl1, Trim71, Irx2, Tdrd1,
Foxr1, Slc35d1, Gata2, Rdh8, Arl4d, Cyp3a11, Tmed11, Rxfp3, 1700049E17Rik2, Cyp2u1, Trib1, Or11j4, Dmtn, Adamts12, Abca14, Rps15a, Zfp92, Slc5a2, Scgb1b2, Arglu1, Mir669a-3, Mcat, Hoxd3os1, Polr1b, Spink14,
H2al2b, Homer2, Cpd, Trem3, Exoc8, Oog4, Elovl3, Mul1, Tfcp2, Msl3, Pde6h, Clec4a4, Afap1l1, Slc25a13, Tpsb2, Or1l4, Klhl24, Spata2, Lrrc3c, Vmn1r221, Slitrk5, Sdk2, Mblac1, Rasal1, Or4c110, Vmn2r57,
Ist1, 2610008E11Rik, Gnao1, Rbm17, Rassf6, Ap3b2, Rbbp9, Ttc28, Or8k25, Cacna1g, Top2b, Kctd6, Or52e19, Pla2g2f, Ms4a8a, Glce, Ca11, BC065397, Abl2, Rad21l, Vmn1r191, Polr3h, Aldoc, Bri3, Copb2,
1700066M21Rik, Kdm4a, Limk1, Sack1b, Fbxl7, Ppfibp2, Tdrp, Nbr1, Zfp101, Esrp1, Or2z2, Mir128-2, Fan1, Hsd17b7, Vmn1r75, Krtap6-7, Oxt, Zfp112, Catsperg1, Gabbr2, Cfap184, 1700029M20Rik, Ube2s, Usp13, Gale,
Trappc5, Tmem72, Or2r11, Alx4, Lsm6, Dppa4, Cimap1a, Msx2, Atp13a3, Col5a2, Chd1l, Cndp1, Rab27a, Abcb4, 4933411K16Rik, Arsa, Slc14a2, 9530085L02Rik, Olfml2b, Mir206, Ahr, Trdmt1, Adh6b, Bag5, Lpgat1,
Ppp6c, Pkp2, Slc6a19, Mfrp, Or10j3b, Spata31e2, Mir503, Sema4g, Pbxip1, Cep112, Wdr35, Trpc3, 1700001K23Rik, Tbx3, Acvr1b, Klf9, Pofut2, Defb48, Mir196a-2, Fam3a, Slc25a36, Scgb1b29, V1rd18, Btd, Pglyrp4,
Gjb5, Stim1, Sftpa1, Pwwp3b, Bfsp1, Col6a6, Aox4, Sgsm3, Chmp1b2, Fam169a, F830115B05Rik, Coro1c, Gm1527, Slc24a5, Serpinb3c, Kmt5a, Speer4a1, Taar7e, Raver2, H3c4, Slc35f3, Apoa4, Ncoa5, Slc22a2, Fpr3,
Wnt7b, Fam185a, Tff1, Ugt2b37, Nkx3-1, Nrcam, Dbr1, Mre11a, Ezh1, Mtus1, Crisp4, Sertad2, Tex13b, Adamts15, Btnl1, Vmn1r95, Ifna4, Tmt1a3, Frmpd3, Ms4a19, Arhgap32, Rsph14, 4930407I10Rik, D130043K22Rik, Shroom2,
Abcb11, Ro60, Hoxd10, Adgrg6, Ctnnd1, Gm5347, Spata16, Rpain, Pramel3e, Haus2, C1ql4, Rcan2, Cck, Tmem74b, Mpc2, Zfp607a, Ska1, Lmna, Trmo, Bcap29, Sars1, Kif1b, Actbl2, Rapgef4, Or5b97,
Mir488, Clasrp, Nos1, Rnase12, Sptbn1, Nupr2, Tmem9, Gm1604b, Caml, Mir346, Dnah10, Taok3, Vmn1r18, Zfp282, Gm5176, Lrrc1, Zfp13, Virma, Pla2g2c, Puf60, Eola1, Ahsp, Fbxw20, Dus1l, Ccnl2,
Atp5pd, Mc3r, Sox6, Or3a10, Chst7, Arfgef2, Ppia, Or6c5c, Mir324, Pum3, Prr7, Slc2a5, Gm8615, Vps8, Aldh16a1, LOC100040786, Smim5, Ganab, Taar3, Rbm11, Rdh19, Lrp2, Cdk2ap2, Nccrp1, Iapp,
Fam53b, Zfp133-ps, Prkaa2, 1700003F12Rik, Elovl4, Fam135a, Btnl5-ps, Por, Rap2a, Dync1i1, Or4f52, Fut9, Kctd14, Hapstr2, 9330020H09Rik, 2010109A12Rik, Or8k23, Trrap, 2410137M14Rik, 4930535I16Rik, Dyrk2, Cadm2, Tppp2, C2cd4a, AI646023,
Or2y12, Tcf15, Htatsf1, Zbtb14, A430060F13Rik, Mtm1, Ubqlnl, Mir450-1, Zar1l, Tomm20l, Tomm70a, Col11a2, Txndc12, Dmrt2, Gbx1, Nynrin, Prdm16, Nrn1l, Klhl13, Unc80, Cyp4a31, S100a13, Wsb1, Tpd52, Cryzl1,
Ptpa, Zfp503, Anxa3, Cyp27b1, Brox, Mgarp, Actb, Ubb-ps, Rps25, Gm17449, Six3os1, Ctu1, Dnajc7, Cand1, Nuggc, Mpg, Ccdc86, Rpl37, Wdr70, Tmcc2, Chmp6, Defb51, Dnai7, Epha3, Gm6744,
Hoxc11, Adam39, Inha, Mynn, Ambn, Slc12a1, Spata31d1d, Lsm14a, Gpr62, Lin28a, Zfp105, Gramd1c, Kctd10, Foxj1, Or13n4, Dnajc9, Abcf1, Tipin, Fn3krp, Rabggta, Poldip3, Tbr1, Tmem74, Lmod2, Gtf2ird1,
Oscar, Clec4b2, Exosc4, Zfp40, Eml6, Klk1b9, Ankrd48, Gnl3l, Gadd45b, Sftpb, Fubp3, Inca1, Wdr87, Arhgef33, Ovch2, Ang2, Ccnb3, Obsl1, Tas2r106, Elovl2, Dnmt3l, Or8d23, Igsf23, Stn1, Zfp819,
A230006K03Rik, Hsd17b2, Meis2, Nkd2, Svs4, 1700045I19RIK, H4c8, Ces4a, Hoxa4, Cdh10, Rnf144b, Actr2, Spty2d1, Or8b37, Rnf222, Limd1, Trnp1, Mir465, Krtap4-20, Glt1d1, Akap19, Sncb, Siah3, Topors, Prdx6b,
Mir697, Cdk5rap2, AW146020, Plscr4, Spink10, Or4a68, Spryd7, Mir138-2, Itgb3, S100a6, Shmt2, 4930528A17Rik, Galnt11, Gdf3, Gle1, Lhx6, Agrp, Ndfip2, Erfe, Srsf12, Tubal3, Cluh, Insrr, Zfyve19, Depp1,
Mrgprg, Ramp3, Lce1l, Tg, Lrrc73, Lce1g, Or5ae2, Trim75, Or13c3, Or8g22, Xrcc1, Cited1, Rhox10, Bmp6, Srsf10, Hsd3b8, Or10u4, Dhx40, Nppb, Nudt22, Adam24, Sdf4, Ewsr1, Garin1a, Pnma8a,
Rhbdl2, Cyp2a12, Olfr255, Tktl2, Tagln3, Tprkb, Kcnip1, Rgs6, Ftmt, Exosc9, Nle1, Krtap5-2, Cxadr, Map6, Ggta1, Armc2, Slc9d1, Adgrb1, Iqcn, Ccdc172, Slc45a2, Zfp276, Slc1a1, Mgat4e, Gp5,
Grp, Sox5, Myo18a, Slc12a5, Actn2, Krtap19-1, Gabra3, Cyren, Lnpk, Impa1, Gpr155, BC031353, Tango6, Rasip1, Mospd2, Trappc11, Lrrc59, Or10c1, Rfx1, Ppp1r14d, Strc, Fezf1, Cyp2j13, 2410018L13Rik, Scn2b,
Atf7ip2, Prr9, Rhbdl1, Lpin2, Aasdhppt, Slc45a1, Or2w25, Or5w14, Ppp1r7, Hgf, Snx17, Gng7, Plp2, Garin3, Gcg, Rhoj, Tenm1, Gm5069, Lin52, Krtap20-2, Pax6, Fbxo27, Or13a26, Rnf6, Mrpl41,
Mttp, Prl7a2, Rprd1b, Col6a2, Fndc8, Cysrt1, Cyp2j12, Samd5, Vmn1r206, Nans, Nlrp9a, Hpcal1, Or5w12, Spef1, H2-M10.3, Tyw2, Ssxa1, 6330549D23Rik, Npcd, Dhx36, Pbld2, Dclre1b, Senp5, Naa60, Camk2a,
Xiap, Or5p58, Akap1, Ear6, Nlrp4e, Prl2c4, Mir125b-2, Ptchd3, 4933427D06Rik, Atg4a, Phospho1, Brf1, Hspa2, Nars1, Wnt10a, Rnf215, Gm10389, Tmem217, BC100451, Svil, Rhpn2, Psmb7, AY702102, Coq9, Nrxn3,
Hbq1b, Kcnab1, Frmd3, Adgrf2, Klhdc4, Ccbe1, Meox2, Asb14, Vmn1r26, Or4k50, Bcr, Luc7l, Fgd4, 2310057M21Rik, Serpinb9b, Pth2, Fam120a, Tmt1b, Gm13275, Pdzd7, Hsp90ab1, Gm10512, Or51a6, Btg4, Gnai2,
Myl12b, Acr, Snap47, Klf1, Ddx4, Gng11, Whr1, Rabepk, Me3, Fam220a, Cdnf, Gm15421, Reg2, Cep57, Msantd4, Pdxp, Klhl15, Tcl1, Lrrc4c, Rsbn1l, Sertad3, Ebf4, Ssbp1, Or6c210, Ano7,
Adrm1, Zscan20, Sds, Sbds, D030028M11Rik, Tbpl1, Rdh1, Kcnn2, Wfdc16, Ccsap, Grm5, Cdca4, Trim32, Hbb-y, Ano4, Lrrc14, Strn, Gtf2a1l, Lonrf1, Smr2, Or4c107, Stpg3, Exd2, Zpbp2, Nup133, Upk1b,
Mkrn3, Zdhhc24, Dlg3, Gm4553, Derl2, Cd59b, Or10d5j, 2300002M23Rik, Fam43a, Syt17, AY761185, Or2aj6, Pkia, Dhrs2, Sall2, Dhodh, Ranbp3, Gsc2, Kdm5b, Twnk, Cox4i2, Lce1a1, Etv3l, Selenow, Tyrp1,
Tead2, Gm14326, Apln, Fam149a, Or10ag58, Arf4, Tdrd9, Tmem14a, Fuom, Il31ra, Xlr5b, Atp2a2, Zfta, Neurog2, Lmod1, Asb15, Cdkn1b, Nadk2, Or4f54, Oog2, Gm10817, AU015836, Gm13290, Pramel50, Rbm10,
Coa6, Capns2, 2810021J22Rik, Spata21, Pja1, Atcay, Rbm39, Trbv13-2, Fat4, Frem3, Cacng7, Trim35, Nkain1, Pptc7, Trim16, Nudt16l2, Vmn2r15, LOC100040223, Ren2, Galnt14, Ptpn21, Slc35a1, Caskin2, Hoxa9, Commd7,
Or4k2, Ttc16, Slc22a16, Wfdc21, 2810408A11Rik, Bdh1, Hexim1, Msrb1, Vmn1r126, Pin1rt1, Got1l1, Mir106a, 4932415M13Rik, Katnal2, Glo1, Gtf3c6, Disp2, Tns2, Phf12, Nrg2, Hes5, BC004004, Mapk7, Neu4, Cldn34b3,
AI480653, Rnmt, Nfatc4, Kif2b, Itpkb, Dnajb1, Wnt8b, Igsf21, Lama3, Spatc1l, Or5p73, Ptpn14, Mael, Lca5, B4galnt1, Hand1, Tnk2os, H2ap, Ccdc127, Crls1, Sox3, Matn4, Ppp3cc, P3h1, Or4b1d,
Ttc38, Asic1, Trpm8, Gm8234, 4933405O20Rik, Aadacl4fm1, Mslnl, Rexo4, Rnf185, Tmem151b, Olfm3, Rrad, Smco3, Ssxb3, Eddm13, Aco1, Lrrc10, Amelx, Cd99, Yrdc, Chrm1, Acad8, Zng1, Zfp449, Ephx4,
Ccdc185, Adcyap1r1, Or5p66, Ccrl2, Mmp16, Plppr1, Insc, Mrc1, Pcsk2, Sapcd1, Nell1, Lypd3, Hfm1, Qtrt2, Dll3, Bbs4, Pdp2, Or51ag1, Efnb3, Kcnt1, Lrfn2, Gadl1, Azin2, Vmn1r84, Ppp1r13b, Spag4,
Mt4, Dhh, Slc4a3, Dhrs1, Or7g18, Vps45, Or5w20, Akr1a1, Olr1, Or10ac1, Gpr119, Cacng6, Usp5, Prss54, Or5b119, Krt33b, Marf1, Esp4, Hjv, Taar8b, Isoc2b, Klk1b26, Aldoart1, Or5p50, Trpm1,
Mib1, Etv2, Pofut4, Trdn, Spaca4, Alpi, Zfp3, F13b, Shq1, Defa24, Stk31, Abcb5, Cd2bp2, Fstl3, Arsj, Mir190a, Kcnk2, Trim65, Apobec2, Cyp3a16, Als2cl, Abca8b, Pou1f1, Slc2a4, Lypd6b,
Arhgap24, Gpr85, Gcdh, Atp7b, Fam171a1, Wapl, Pex26, Pax4, Snph, Prdx3, Rundc1, Ghdc, Vpreb1a, Bmerb1, Garem1, Ccdc51, Adgrg7, Zfat, Zp3, Atp1b2, Srrm3, Gm10619, Ankrd6, Atp6-ps, Trib3,
Stag3, Or1j15, Pgm2l1, Pik3c2g, Xrcc3, Chrnd, Cxcl14, Rab11fip3, Pla2g10, Or8g2, Svep1, Scml4, Htr3a, Mroh9, Gcgr, Mzt1, Or6e1, Igbp1b, Emc6, H2bw2, Gapvd1, Prf1, Esam, Nkx2-3, Rorc,
Or5h17, Armc9, Gbe1, Mzf1, Or2ag19, Kcnma1, Rhov, Six4, Adam20, Gm725, Or7g32, Cimip4, Ankrd26, Stoml2, Or7g20, Mir367, B430203G13Rik, Shc3, Sdc4, Stk38, Cyp26a1, Fgf22, Tnrc18, Aqp8, Dstn,
Ppp2r5e, Vstm2b, Nkain3, Klk1b7-ps, Grk5, Hnrnph1, Tmem200a, Gimap6, Ppp3ca, Myo10, Or7e170, Tldc2, Zfp866, Defb19, Cyp3a44, Acox3, Ak4, Elp4, Iqcf1, Ret, Vmn1r87, Ntn1, Mccc1, Mitf, Tbc1d17,
Or6b1, Sct, Mfsd6, Nme5, Magea5, Wwc1, Dnajc17, Ndufa5, D7Ertd443e, Cyp2d40, Tmem151a, Dgat2l6, Iho1, Gm10398, Zkscan5, Or7a39, Tril, Coro6, Rlim, Ogg1, Dlc1, Ndel1, Utp6, Tbc1d30, Grin3a,
Cntnap2, Dkk2, Csta1, Ipo8, Dhdds, Or7g35, Tbpl2, Mir471, Scrn2, Ankrd34a, Cps1, Mir669b, B3GNT1, Abra, Atp8a1, Odad2, Bend5, B230219D22Rik, Ciao1, Vmn1r132, Hnf4g, Adam6a, Hoga1, Efnb2, Dtd1,
Tnfrsf12a, Tex21, Brinp2, Asf1a, Or52e18, Tas2r117, Sec63, Myo1a, Zfand6, Ndst3, Lrp6, Ube3d, Fgf5, Cct6b, 2310033P09Rik, Zfp874a, Otof, Cd300lb, Wbp11, Gm5174, Sim2, F12, Mir378a, Cldn11, Tlx1,
Zfp422, Rps6kb1, LOC100042428, Or9g20, Or8k24, Pou5f1-rs4, Nr2f1, Scube3, Or5p53, Or8k35, Prkag2, Col20a1, Qpctl, Gm12669, Sccpdh, Tmem80, Cdv3, Krtap2-20, Jmjd4, Fbxw2, Sh3tc1, Nmnat3, Fdxacb1, Pip4p1, Cpxm2,
Tarbp1, Setd3, Cort, 2310061I04Rik, Slc16a8, Or2b2b, Glul, Klhl12, Krt88, Defb43, Fastkd2, 1700018B08Rik, Tbl3, A230072E10Rik, Pfas, Plbd2, Adgre5, Siglech, Bik, Tmem139, Pgrmc2, Mageb5, Fbxl19, Map3k3, Timp3,
Sgcb, Taf12, 4933436I01Rik, Tas1r2, Rom1, Dcaf12l2, 1110038F14Rik, Rwdd1, Tbx20, Or11g26, Pdc, Or52a5b, Mir204, Mageb4, Tmem63c, 4933408J17Rik, Magec2, Arpp21, Dnah7b, Pde4dip, Zfp777, Ssxb8, Or5p80, Lrrc51, Snx22,
Ankrd34b, Pnpla5, Or2ag17, Drd2, Plec, 1700084K02Rik, Pus1, Akip1, Ankrd35, Mdga2, Stmp1, Ms4a5, 4932416K20Rik, Gpcpd1, Sf3a3, Chtf18, Ankk1, Syt16, Tysnd1, Txndc15, Gprc6a, Atp1b3, Nono, Slc22a12, Ppef1,
Smim10l2a, Synpo, Or52ac1, Or6c205, Tas2r123, Dennd5b, Gm266, Mllt11, P2rx6, Samd4, L2hgdh, Or11g27, Tmed10, Rrp12, Septin14, Col4a4, Mir363, Vta1, Tchp, Prss38, Lysmd1, Or8b12c, Or8c16, Vsig2, 1700013G24Rik,
Dpagt1, Tex29, Vdac2, Mrpl9, Hsph1, Aqp4, Brdt, Pstpip2, Trabd, P4ha1, Grk1, Thg1l, Mrgpra9, Nckap1, Cage1, Lrrc8d, Itgbl1, Efna3, Myo7b, Ocln, Lrp11, Fam181b, Or4a39, Tars1, Ppm1e,
Glrb, Tmem196, Bpifb1, Tln2, Gper1, Ceacam9, Nr5a1, Serinc4, Dcpp2, Macf1, Pcdhb21, Sanbr, Adarb1, Gpm6a, Slc7a4, Scin, Sez6, Tctn3, Rpn2, Tmem161a, Plrg1, Vsig8, Fbxo41, Prop1, Gprin1,
Zmym1, Gm1604a, Brcc3dc, Kcna6, Slc35f4, Gm9767, Pdhx, Or5aq7, Snhg1, Or8c10, Mir146, Cry2, Gsta3, Kansl1l, Zfp618, Sln, Sprr4, Tas2r118, Erbb4, Xtbd1, Vmn1r228, Pdia3, Siglec15, Eif4e1b, Armc5,
Plch2, Scn1a, Gpatch1, Crebrf, Thrb, Taar2, Sav1, Slc4a1ap, Azgp1, En1, Ccdc82, Mxd4, Gm5148, Tmx2, 1700029H14Rik, Dda1, Or4k45, Nudc, Shisa9, Mir154, Tkt, Kin, Dmrt1, Ifi44l, Or5p72,
Polh, Negr1, Myoz3, Senp2, Lgals7, Cpa4, Fbxl9, Gpr6, Morf4l2, Zwint, Or10ag53, Or6a2, Trak2, Ano2, Armcx6, Pebp1, Or10ab5, Gm8005, Or4k42, Mlh3, Or5h24-ps1, Bace2, Armc3, Pias4, Cel,
Zfp804a, Cckar, Arhgap20, Rbm25, Nipsnap2, Atg4c, Nkpd1, Zc3h12b, Pabpc6, Or51b6b, Ccn6, Vps29, Ogdh, Fam91a1, Spmip11, Cflar, Tph1, Rhox5, Isx, Paqr9, Nfic, Tmub2, Gm9059, Mobp, Mmd2,
5730409E04Rik, Wdr11, Ppp1r35, Or4a72, Zfx, A1bg, Tmem59l, Foxi2, Cav1, Pcdhb18, Skint9, Nxnl1, Bahcc1, BC125332, Mier2, Cog2, Ap5s1, Tspan10, Jph3, Or52h9, Taar8c, Efcab5, 9430069I07Rik, Fjx1, Ltc4s,
Qki, Or6f1, Slc32a1, Allc, Defb7, Ppp4r3c-ps, Mmp8, Zdhhc6, Dyrk3, Or4c35, Traf7, Cmas, Hspb3, Or4k37, 1600017P15Rik, BC057022, Camkk1, Or1j4, Uqcrb, Stag1, Asz1, Lin7c, Mir670, Ralgps2, Golph3,
Spink12, Psca, 1700012B09Rik, Apip, 9430060I03Rik, Alpk2, Syt9, Lyve1, Rfx4, Atp8a2, Map2k1, Or8b9, Perp, Rev3l, Slc5a10, Tanc2, Rbpj, Olfr197, Tfip11, Mthfd1, Epha10, Glod4, Vwa5b1, Apc2, Serpina5,
Muc2, Gpn1, Tmem210, Mir144, Fut7, C530005A16Rik, Dydc2, H2al1a, Ube4a, Pgap3, Cpb2, Nap1l4, Or7a42, Gfpt2, Afg2a, LOC639910, Or52n3, Npb, Slc41a2, Ccni, Adad2, Pfdn4, Lnx1, Or11i1, Tmco5b,
Aldh4a1, Osgep, AB099516, Krt7, Or8k28, Nhlrc2, Mto1, Csn1s2b, Orm3, Rsl1d1, Tmem79, Hmg20a, Mycn, Tmem126b, Asb10, Srd5a3, Thumpd2, Ifna6, Or8g29, Capn8, Ces3b, Or5d37, Il36rn, Adk, Mir302a,
Exosc3, Nlrp10, Or4c102, Serpinf1, Ppig, Akirin2, 4931429L15Rik, Rpp40, Gpd1, Hmx1, Tas2r131, Cdh9, Gnaq, Chrm5, Csmd3, Spata17, Myrip, Adcy5, Cbr2, Hmgcs2, Or4f14, Smcp, Ppme1, Or2t49, Tmem236,
Scml2, F5, Lrrc47, Cldn9, Ankrd13a, Or1p1, Dhx37, Rft1, Stx12, Hmgb3, Otop2, Gm2889, Mir384, Trpc4, Cttnbp2nl, Dhx35, Gje1, Cfap221, Or5a1, Cldn20, 1700020A23Rik, Snora5c, Slc12a8, Tmc4, Dlgap2,
1700016H13Rik, Cdk10, Topaz1, Ttc17, Pkd1l1, Cdhr1, Sowahb, Fam237b, Adgrf4, Specc1l, Gdnf, Sstr5, Slc22a3, Anapc5, Slc4a9, Plekhd1, Rfc1, Cdc37, Themis3, Calcrl, Cimap1d, Actr10, Ksr2, Nlrp4g, Hacd4,
A430005L14Rik, Ptpn20, Usp28, Fam219b, Dhx30, Deptor, Rnaseh1, Tpgs1, BC040756, Zhx2, Mmp7, Or7e174, Muc13, Pla2g12a, Gm8884, G530011O06Rik, Dync2h1, Acad12, Ece2, Mroh2a, Ranbp6, Mir302d, Pasd1, Ace2, Ces1a,
Mcc, Vmn2r24, Borcs6, Nrp1, Nkapl, Slco1a1, Dmap1, Fam24a, Ip6k2, Ugt8a, Edc3, Xlr3b, Mars1, Csrp3, CYPT7, Npff, Cyp7a1, Camsap3, Or5m10, Prom2, Pgm3, Mir298, Miga2, Hcn4, Fbxl3,
Gm5087, Tektl1, Cmtm8, Sphk2, Snca, Cyp4a32, Tmbim7, Srpra, Sft2d3, Hr, Adcy4, Pex5l, Fdx1, 7120482A17Rik, Vmn2r19, Acot8, Ctdspl, Amdhd1, Elf1, Vmn1r176, Tex13a, Tmem158, Ubxn11, Cabcoco1, Slc39a12,
Nell2, Casr, BC024139, Sfrp5, Dync1li2, Or52ae7, Agbl1, Slc24a1, Galnt4, Mob2, Prl3b1, Myh9, Mir681, Vmn2r74, Gm5114, Or2a20, Or6c38, Mir139, Zfp454, Jsrp1, Ccdc73, Urgcp, Zfp575, Mroh5, Yipf2,
Runx2, Nkap, Lmbrd1, Prb1c, Ascl2, Rassf9, Sec61a2, Barhl1, Cd209e, Ccdc190, Baiap3, Tfr2, Tdrd6, Rasl12, Spin1, Rhbdd1, Or1j12, Krtap19-9a, Aqp11, Rufy4, Tsr1, Cinp, Pdgfd, Mapre2, Sowaha,
Celf3, Lrrtm4, Cfap300, Cuzd1, Gpr135, Tmeff1, Scgb1c1, Sytl1, Clk1, Tac2, Dync2i1, Prss32, Ccr1l1, Tead3, Gng3, Or8h8, Cdr2l, Cfap43, Dag1, Lama1, Plaat5, Or5b121, Ccdc186, Sco2, Scart2,
Adgrb3, Gdap1l1, Nudcd3, Ghrh, Or6c203, 3110039M20Rik, Zswim1, Mybphl, Mgst1, Hdac5, Dnm1l, Cxcl12, C8a, Etaa1, Sgpp2, Dhx29, Tmem212, Ago1, Arpp19, Gm6155, Gripap1, Chst12, Golga3, Ltbp4, Mir365-1,
Calr4, Adcy3, Pitrm1, Krt27, Cbr4, Nkx2-9, Mir34b, Doc2g, Or5p64, Nr3c1, Tafa1, Cemip2, Or52e3, Kcne3, Kcnh8, Oxct2a, Drc8, Amhr2, Rgs17, Or5an1c, Mov10l1, Cd151, Sat1, Or5p68, Ltbr,
4930571K23Rik, Jdp2, Catsper4, Mzt2, Ctbs, Pgbd5, Ndufa9, Gm14164, Ubxn2a, Ybey, Tob1, Ucn3, Amot, Unc13c, Itga6, Bsdc1, Ppp1r15a, Oxct2b, Dkk4, Napsa, Ankrd7, Otx2, Pdzrn4, Ecrg4, Fam53c,
Mtmr11, Habp2, Trmt13, Lrrc74b, 2510039O18Rik, 4930402K13Rik, Vmn2r104, Naprt, Klf8, Mir134, Gfra3, Tfap2d, 1700003E24Rik, Fam241a, Sh2d1b2, Arl10, Arhgap33os, Pqbp1, Nxph3, Rassf8, Mir215, Ltbp1, Vcpkmt, Ggt1, Cks1b,
Reep1, Spdyaos, Nbn, Isy1, Adamdec1, Socs5, Dsc2, Afap1l2, Or4b1, Zkscan7, Phgdh, Mcrs1, Hdac10, Mir412, Catsperb, Rhox9, Nhlrc1, Bcl7a, Gja8, Mir148a, Mks1, Hmga1, Ncmap, Gtf2i, Nptx2,
Vmn1r233, Lrit1, Cebpg, Dnah8, Tpp2, GM10210, Mir28a, Krtap8-1, Or6k14, Zfp78, Ckm, Zfp462, Krt28, Itga2b, Prkd1, Or9a2, Dhrs13, Uqcr11, E330018D03RIK, Msc, Dbnl, Or4a80, Itpkc, Lamb3, Or11h6,
Mfsd2b, Hectd1, Foxd2, Or4e5, Mbtps1, Cfap45, Rpl27a, Gtf3c1, Sh2b1, Fam174c, Or51h1, Ncstn, Wdr20, Zeb1, Mrgprb1, Apof, Gm13889, Mast4, Acap3, Ssc4d, Gucy1a2, Hrnr, Ces2d-ps, Lect2, Erlin2,
Umps, Klhl31, Slco2a1, D630045J12Rik, Cryga, BC048403, Oxsr1, Efcab6, Uap1l1, Kcnq1, Slc26a10, Zfp763, Mir153, H3f3a, Mrpl55, Lpar4, Alox12, Mir202, Dedd2, Cacna2d1, Prlr, Wfdc8, Nox3, Fam241b, Gorasp1,
T2, Osbpl1a, Ptk2, Appl1, Or6c1, Tmcc1, Dgcr8, Ripply3, Sdr9c7, Spata3, Xpnpep2, Mphosph10, Plin3, Sap18, Ptgr3, Capn12, Foxl2, Serbp1, Slc5a3, Slc1a6, Rtraf, Ssxb2, Slc1a4, Gemin4, Nckap5,
Higd2a, Loxhd1, Sorcs3, Gm5334, Rbx1, Ripor3, Tmem258, Hspd1, Mir486, Mir450b, Ktn1, Rnf146, Ces2f, Ube2f, Slc38a10, Arhgap44, Epo, Cars1, Ackr3, Zpld2, Far2, Tom1l2, Prss48, Champ1, Pfdn2,
Gadd45gip1, Nop53, Vmn2r87, Zfp873, Grm3, Krtap4-7, Vat1l, Ctsq, Ccdc166, Or4x11, Pdzd4, P2rx3, Or12k5, Unc13d, Cntn4, Ccdc121rt2, Dclk1, Gm10754, Pramel6, Zbtb46, Gm6878, Elfn2, Plaat1, Mtg2, Defb4,
Tpbg, Ang4, Tubg2, Csnk2a2ip, Pik3c3, Or5ap2, Cuedc1, Or5d36, Rfpl4b, Adgrb2, Gal3st2b, BC055111, G930009F23Rik, Ddx55, 9530002B09Rik, Tshb, Slc35a5, Col10a1, C1qtnf2, Igf2r, Hgfac, Or7c70, Dcaf12l1, Pak4, Stxbp5,
Zic2, Vmn1r16, Cdyl, Cpne7, Magt1, Naa35, Cfap90, Pmp22, Mical2, Abcc9, Pcbd2, Cpsf4l, Skint3, Cyp3a13, Metap1d, Or51f1e, Nfasc, Or8k27, Tdrkh, Or2ag2, Mir211, Mir98, Adck1, Eif4ebp1, Morn4,
Cldn25, Or5p59, Mep1b, Slc5a7, Ablim3, Clstn2, Bcl2l2, Slc24a3, Zfp653, Or11g1, Rassf10, Adamts7, Nt5e, Apol10a, Gtf3c3, Pkd1l3, Or2w1, Ctcf, Olfm4, 4930544G11Rik, Foxk1, Fabp9, Klhl25, Cd5l, Vps37b,
Psg28, Duxf4, Rad9b, Cyp2c39, Pdhb, Syne1, Cdc5l, Angpt4, Mmp1b, Nim1k, Lyz3, Prodh, Cyp2j6, Ly6h, LOC269472, Mroh2b, Zfp36l3, Defa-rs12, Zfp395, Zic4, Icam2, Odf4, Smyd3, Gpkow, Dcdc5
